# LZTS2

Organism: Homo sapiens
Source: CM4AI KOLF21J CRISPRi Gene Perturbation Atlas, Harmonizome

Up-regulated genes (223):
ABCA4 ABCG5 ACOXL ADH1C ADRB1 ALB ALOX15B AMER2 ANGPT4 ANKRD2 ANKRD55 AOC1 APOBEC3D ARL5C ASB12 ASCL5 ATP6V0B BICD2 BMP2K BMP5 BRDT BSX C1QTNF9B C20orf144 C6orf118
CARD16 CARD9 CASP4 CCN5 CCNO CCR3 CEND1 CES4A CFAP65 CFC1 CFP CHAT CHI3L2 CIMIP2C CRACR2A CRTAM CSRP3 DAB1 DCN DCSTAMP DDHD2 DEFB103B DLX3 DNAAF6 DNAJC11
DNAJC22 DOCK3 DRD2 ECE2 EDN1 EFCAB11 EPHB3 ERVFRD-1 EVPLL FAP FAR1 FOXE3 FREY1 FRMD7 FUT4 FXYD1 GALR2 GATA4 GDAP1 GJB3 GJD2 GOLGA8T GPR35 GPR55 GRIK2
GUCY1A1 HDDC3 HHEX HINT3 HTR1B IHO1 IL12B IL12RB1 IL19 IRAK4 KCNK18 KCNN4 KCNRG KHDC3L KIAA0825 KLF3 KLHL1 KLHL20 KLRK1 KRT13 KRT7 LAMC1 LETM2 LIMS4 LITAFD
LMOD3 LONRF3 LRRC25 LRRC36 LRRC71 LSM14B LY6G6D MAG MBOAT4 MIA MPZL3 MRC2 MRGPRX3 MS4A1 MS4A6E MUCL1 MYF5 MYORG NAA11 NFAM1 NHLRC4 NKAIN4 NKX6-2 NLRP14 NNMT
NOM1 NONO NOP2 NOTCH2NLR NOTUM NPHS1 NPPC NR2F1 NRSN2 NRXN1 NTRK2 NXPE1 NXPE4 OLAH OPN1SW OR2A1 OR2AG1 ORM2 P4HA1 PCDHB6 PDE3A PFN4 PHACTR4 PIK3R6 PKD2L1
PKHD1L1 PKP1 PLA2G4E PNPLA8 POLR2B POTEE POTEF POU4F1 POU6F2 PPP1R3A PRDM13 PRKAG3 PROX2 PRRX1 PTHLH RAB2A RCL1 RGCC RSPH6A SAMD15 SCT SDC2 SEC14L3 SERPINB11 SETD9
SH3TC2 SIX6 SLC20A1 SLC22A13 SLC28A2 SLC35D4 SLC5A8 SLITRK6 SMIM40 SNX19 SOAT2 SOSTDC1 SOWAHB SPATA31F1 SPATC1L SSBP2 SYVN1 TARS3 TAS2R5 TBC1D28 TBL1XR1 TCAF2 TCEA3 TCERG1L TECRL
TMPRSS13 TNFSF15 TOM1L2 TPRX1 TPSB2 TRAIP TRIM15 TRPC5OS TTLL8 TUBB8 UCP3 UMODL1 USP28 WFDC6 WNT10B WRNIP1 ZDBF2 ZNF436 ZNF556 ZNF624 ZNF705A ZNF98 ZPLD1
